Gene set: CPC012 PC3 6H-BRD-K10010115-10.0
Species: Homo sapiens
Database: Enrichr library LINCS L1000 Chem Pert
Set type: genes differentially expressed after treatment with a drug or compound
Resource: https://clue.io/

Up-regulated or higher (43):
ABCC3, ADARB1, ADCK2, ADD3, ALDH3A1, APOA1, APOE, ARHGAP22, ATP6V0E1, ATXN1, CA4, CASP10, CCR9, CD3E, CLEC11A, COCH, CYP3A43, CYSLTR2, DYNC1LI2, EFCAB11, EPAS1, FAM149B1, FAM153A, GABRA6, GSAP,
H4C6, IL16, ITGA2, KDM4A, L1CAM, LONP2, MTMR1, NPR2, OCEL1, OGFRL1, PEA15, PIP, PIP4K2A, RNF19A, TANC2, THAP9, TNFAIP8, ZNF646

Down-regulated or lower (16):
- MAP3K4 (mitogen-activated protein kinase kinase kinase 4)
- C2CD2 (C2 calcium dependent domain containing 2)
- PKLR (pyruvate kinase L/R)
- PAFAH1B3 (platelet activating factor acetylhydrolase 1b catalytic subunit 3)
- ESRRA (estrogen related receptor alpha)
- IARS2 (isoleucyl-tRNA synthetase 2, mitochondrial)
- TMEM106C (transmembrane protein 106C)
- ITGB5 (integrin subunit beta 5)
- RPL18 (ribosomal protein L18)
- CASP6 (caspase 6)
- DUSP4 (dual specificity phosphatase 4)
- FCMR (Fc mu receptor)
- MAPKAPK2 (MAPK activated protein kinase 2)
- NUS1P3 (NUS1 pseudogene 3)
- TMA16 (translation machinery associated 16 homolog)
- RECK (reversion inducing cysteine rich protein with kazal motifs)
